Organism: Mus musculus
Source: Enrichr library TF Perturbations Followed by Expression
Set type: genes differentially expressed after knockdown, knockout, mutation or overexpression of the named gene
Resource: http://www.ncbi.nlm.nih.gov/geo/

Up-regulated or higher (207):
Rpl11, Ier3, Sqstm1, Snhg8, Rps4x, Rac2, Il18rap, Apex1, Pabpc1, Mthfd2, Rps27a, Rpl10, Rpl36, Cdk1, Rps21, Slc18a2, Pcna, Impdh2, Rpl18a, Sumo2, Ier2, Slc25a11, Hnrnpf, Rpl26, Emilin2,
Rpl5, Rps24, Abcg2, Rpl34, Stmn1, Rps9, Rcc2, Rpl8, Rack1, Eef1a1, Nedd4, Rpl7a, Anp32b, Polr2k, Tfdp1, Rps2, Lmo2, Nucleolin, Rpl17, Eif3f, Jun, Rasgef1b, Rplp2, Rpn1, Rps14,
Rpl32, Rbbp7, Tpt1, Rgs1, Atf4, Slc7a5, Gata2, Npm1, Rps27l, Pgk1, Srsf5, Fads2, Snrpg, Rab38, Trib3, Rps18, Erh, Aprt, Rpl35, Zfp36l2, Rpl9, Perp, Rpl15, Egln3, Plscr1,
Fcgr4, Rps19, Rpl23a, Rpl7, Tmsb4x, Rps7, Psme1, Macroh2a1, Eef1g, Slc25a5, Mylk3, Rpl28, Eif4b, Ncf1, Vamp8, Rps11, Slc39a4, Cdc34, Eef1b2, Pigq, Phlda3, Ubald2, Csgalnact2, Ifitm1, Cct2,
Lilrb4a, Ppia, C1qbp, Nfkb1, Rps23, Cd81, Mtmr9, Polr1d, Rps8, Rpl13, Cmtm7, Ero1a, Cdkn1a, Sars1, Snrpe, Tuba1b, Psph, Hsp90aa1, Tomm20, Eif4a2, Phlda1, Cks2, Rps20, Ran, Paics,
Rpl35a, Hmgb3, Hemgn, Alox5, Sord, Trim28, Rps5, Zfpm1, Mcm7, Cnbp, Eif5a, Rps12, Pdcd4, Rnf130, Rps17, Nrgn, Gpc4, Rpl4, Naca, Hsp90ab1, Eef2, Slc3a2, Rps15, Rps13, Nars1,
Bbc3, Myl12b, Rbpj, Gapdh, Asns, Ndufa1, Nop56, Ybx3, Rpl10a, Snrpb, Set, Rps26, Coro2a, Rpl19, MT2A, Cks1b, Fbl, Def6, Adgrg1, Gas5, Spp1, Rpl27, Hspd1, Pstpip1, Calm2,
Uba52, Rps15a, Snhg1, Kctd12, Prkg1, Rpl3, Dctpp1, Rpl27a, Serinc3, Rpl14, Rplp0, Rpl23, Spns2, Rps10, Lat, Eef1a2, Cst7, Rpl38, Csf2rb, NR1I4, Pgam1, Dusp2, Rpl22l1, Cyba, Rpl36a,
Hmgb2, Rpl18, Sub1, Phgdh, Eif3d, Rps28, Itgal

Down-regulated or lower (316):
Abhd16a, Abracl, Acadm, Ackr1, Acsl5, Actg1, Actn1, Actn4, Actr3, Adcy6, Afp, Alb, Alox12, Amd1, Ano6, Anxa5, Ap2m1, Ap2s1, Apoe, Apold1, Arhgap18, Arhgef7, Arpc4, Arpc5, Arrb2,
Asap1, Atosb, Atp5mc3, Atp5pb, Atp6v0c, Atp6v0e, Atp8a1, B2m, Basp1, Cald1, Calr, Capn2, Capns1, Casp4, Cavin2, Ccnd2, Cd151, Cd44, Cd5l, Cd9, Cdkn2d, Cfl1, Chst12, Ckb, Clec1b,
Clic4, Clu, Cmas, Cnn2, Cnst, Coa5, Col18a1, Coro1a, Cotl1, Cox6a1, Cpeb4, Ctsb, Ctsd, Ctss, Ctsz, Cyb5a, Daam1, Dad1, Depdc1b, Derl1, Dhcr24, Dmac1, Dnajb11, Dnajb4, Dok2,
Dstn, Dusp1, Dusp3, Ebp, Edem1, Ehd3, Ehd4, Emd, Epor, Esam, Esd, Etfb, F13a1, F2rl2, F2rl3, F5, F8a, Fabp5, Fermt3, Fhod1, Fkbp1a, Fli1, Flna, Flot1, Fos,
Fth1, Fxyd5, Fyb1, Gabarap, Gadd45g, Galnt2, Gas2l1, Gata1, Gclm, Gga2, Ghitm, Gltp, Gnaz, Gng11, Gp1ba, Gp1bb, Gp5, Gp9, Gpnmb, Gpx4, Gramd1c, Gsn, Gstt1, Gucy1b1, Gypc,
H19, H1f2, H2bc4, Hacd1, Hacd4, Hexa, Hmgcs1, Hps4, Hsp90b1, Hspa5, Dap, Idi1, Ifitm3, Il5, Ilk, Inafm2, Inpp5a, Ipo11, Irag1, Isca1, Isg20, Itga2b, Itga6, Itgb2, Itgb3,
Jpt1, Kcnk6, Mpp1, Klf2, Klf7, Lamp2, Ldha, Lgals3, Lgals9, Lgalsl, Lims1, Lmna, Lpcat3, Lyn, Malat1, Manf, Mapk6, Max, Mkrn1, Mmrn1, Mpeg1, Mrpl20, Mrtfa, Msrb1, Psap,
Mtmr14, Myl12a, Myl6, Myl9, Mylk, Nckap1, Ndufa3, Ndufa6, Nfe2, Nlk, Nomo1, Nptn, Tec, Nsf, Nudt3, Ostm1, P2rx1, P2ry1, P4hb, Parvb, Pdcd10, Pdcl3, Pde5a, Pdgfb, Pdia6,
Pdlim1, Pdlim7, Pfn1, Plaat3, Plek, Plekho2, Pls1, Pnp, Ppbp, Ppib, Ppif, Ppp1ca, Prkab1, Pros1, Prr13, Prrt4, Cap1, Ptgir, Ptgs1, Pttg1ip, Pxdc1, Rab11a, Rabgap1l, Rac1, Rasa3,
Rasgrp2, Rbfa, Rbpms2, Rexo2, Rgs10, Rgs18, Rida, Rnasek, Rnf11, Zfp36, Rnf19b, Rnh1, Ro60, Rsu1, Rtn3, S100a10, S100a11, Scamp2, Scarb1, Sec61g, Selenop, Selp, Sla, Septin9, Serf2,
Serinc1, Serpinb2, Serpine2, Slain2, Slamf1, Slc14a1, Slc22a23, Slc6a4, Slpi, Smdt1, Smim14, Smim3, Snca, Spcs3, Spry1, Sqle, Srp19, Stx11, Stx7, Syt13, Tacc1, Tal1, Taldo1, Tbxas1, Tceal8,
Me1, Tgfb1, Tgfb1i1, Thbs1, Timp3, Tmem14c, Tmem208, Tmem40, Tmem9b, Tmsb10, Tpm1, Tpm4, Trappc2, Treml1, Tspan14, Ttr, Tuba1a, Tuba1c, Tuba4a, Tubb1, Tubb2a, Tubb3, Tubgcp2, Ubash3b, Ube2o,
Ube2v1, Unc119, Uso1, Vcl, Vcp, Vim, Vwf, Wbp2, Wdr1, Wipf1, Xpnpep1, Yif1b, Ywhah, Ywhaz, Zfand5, Zyx

Gene set: GATA1 TRUNCATED EXPRESSION  GATA1DELTANEODELTAHS MUTANT MOUSE GSE2433 CREEDSID GENE 2658
Study: GSE2433
